# Mll2 Mll1 Major Sustain GSE93622 1

Organism: Mus musculus
Source: Enrichr library RNAseq Automatic GEO Signatures Mouse
Set type: genes differentially expressed between conditions of a GEO RNA-seq study

Up-regulated or higher (250):
2810408A11Rik, Abcc1, Abhd18, Acot1, Acsf2, Acvr2a, Adamtsl5, Adgrl1, Adm, Adora2a, Agbl5, Agrn, Ajm1, Ak1, Ak4, Akap11, Akna, Aldoa, Alkbh5, Ankrd13b, Ano8, Anxa2, Apba3, Apln, Arhgap12,
Arhgef17, Arhgef7, Atp7b, AU022252, Azin2, B2m, B3gnt3, Bahd1, Baz2a, Bbx, Bcar1, Bcor, Bhlhe40, Bnip3, Bsg, Cacnb3, Caskin2, Cavin1, Ccdc102a, Cd276, Cdc42bpg, Cdkn1c, Cdkn2d, Cdr2l, Cds1,
Celsr1, Cep170, Cep170b, Chaf1a, Chrnb1, Clcn3, Clic4, Clip1, Cmtm4, Cpt1c, Cyb561, Cyth3, Dapk2, Dclk2, Ddit4, Dennd2c, Dlc1, Dnmt3a, Dpf1, Dusp14, Dusp5, Dusp9, Eaf1, Egln1, Egln3,
Ehd1, Eif4ebp1, Emilin2, Eno1, Epb41l5, Epm2a, Erfe, Ero1a, Errfi1, Esx1, F11r, F2r, Fbxo10, Fbxo42, Fgf11, Fnbp1, Foxo1, Gk5, Glis2, Gm5537, Gm8113, Golm1, Golm2, Gpc2, Gpr162,
Gstk1, Gstm5, Gtf2ird1, H2-Q4, H2-Q5, Hcn2, Helz2, Hnrnpa0, Igsf3, Iqcg, Jmjd6, Kcnc3, Kdm2a, Kdm5b, Kif1c, Kif21a, Klrg2, Ldha, Lgals3, Lmntd2, Lrrc8a, Ltk, Lzts2, Map2k1, Map6d1,
Marchf9, Marcksl1, Mgarp, Mief2, Mpp2, Mpzl3, Myl6b, Nanos1, Nat8l, Nckap1, Nek8, Nkain1, Nmb, Nupr1, Nyap1, P3h3, P4ha1, P4ha2, Pacs1, Pacsin3, Paqr4, Parp4, Pcgf2, Pcid2, Pdgfrl,
Peds1, Pfkl, Pfkp, Pgbd1, Pgghg, Pgk1, Pgm2, Phlpp1, Piezo1, Pim1, Pisd-ps1, Pitpnm2, Pkm, Plau, Plcg1, Plekha6, Plekho1, Plxdc1, Pou4f1, Ppard, Ppme1, Prelid1, Prkch, Prkd3, Proser2,
Prrc2b, Prrg3, Ptk2, Rab34, Rab37, Ralgds, Ralgps2, Rbpms2, Rcor2, Rell2, Rgs11, Rhoc, Rhof, Rimbp3, Rnf126, Rnf157, Rnf208, Rph3al, Samd9l, Scd1, Scd2, Sdr39u1, Selenbp1, Sgms1, Shfl,
Shroom1, Six5, Slc12a4, Slc12a5, Slc16a3, Slc25a24, Slc2a1, Slc30a9, Slc6a8, Slc6a9, Slc7a4, Slc9a5, Smox, Srebf1, Srgap1, Stard10, Stc1, Stc2, Strip1, Tet1, Tgif2, Tgm2, Tle2, Tmem268, Tmem51,
Tpi1, Trim7, Txnip, Uaca, Unc5a, Unc5b, Vldlr, Wbp1l, Whamm, Wsb2, Xpnpep1, Xpo6, Zdhhc23, Zfp286, Zfp316, Zfp36l1, Zfp503, Zfp516, Zfp609, Zfp821, Zfta, Zhx3, Zpbp, Zswim5, Zswim6

Down-regulated or lower (250):
Klhl7, Tpd52l2, Gtf2f2, Mmp8, Trub2, Tbcb, Ppp1r14c, Slc30a1, Atp6v1c1, Stab1, Selenow, B3galt5, Mcpt8, Sat1, Api5, Poldip2, Nck1, Nr4a2, Spcs1, Nae1, B3gnt2, Ccr2, Sema6c, Atp1b3, Bloc1s2,
Csgalnact2, Prkca, Akr1c13, Hipk3, Stx18, Tmtc4, Cmss1, Pex3, Slc13a3, Ighv1-41, Mpv17l2, Tusc1, Tada1, Thap12, Fastkd2, Apex1, Tmem107, Abhd14a, Cyp20a1, Stoml2, Phospho2, Map3k20, Cacna1d, Guk1, Mff,
Msantd2, Gstp1, Nsun4, Snx16, Nceh1, Ppcs, Caml, Tcea1, Prdx2, Pnp, Kif23, Msl3, Clec7a, Ntpcr, Polr2j, Zfp955a, Glul, Tial1, Kcnj2, Nudt19, Ppib, Acy1, Cstf2t, Lsm6, Clec4b2,
Cenpu, Atg12, Ptges2, Gtf3a, Nop10, Tmem183a, Zfp706, Prss57, Ndufb8, Prmt3, Spcs2, Ptar1, Idh3b, Mars2, Tmem147, Armc1, Klhl9, Ppp1ca, Dr1, Gm13597, Thoc1, Mrps34, Rbm7, Rexo2, Slc25a22,
Ube2q2, Clec4n, Hmgcl, Mpv17, Ppia, Mtmr10, Fh1, Entpd5, Cd300c2, Ebp, Slc35a3, Jade1, Rnf168, Prpsap1, Trmt2a, Zfp322a, Wdr47, Dnase2a, Lamp2, Dnph1, Nmnat3, Fbxo22, Ndufv2, Lyz2, 9130401M01Rik,
Rap1b, Pon2, Dtwd1, Nr1d2, Ndufb5, Tgfbr1, Gnpda1, Mrps17, Phf19, BC023829, Ms4a6d, Ndufaf2, Chordc1, Calr, Zfp207, Hacd3, Fpr2, Slc25a32, Thumpd2, Atp23, Plekhf2, Sri, Nt5m, Cdk2ap1, Arhgef39,
Mesd, Acsl5, Lage3, 4933430I17Rik, Cnpy2, Fra10ac1, Stk26, Aida, Atp5f1e, Dhrs4, Il22ra2, Ece2, Cpped1, Ndufaf4, Gnl3, Pithd1, Skic8, Vpreb1a, Metap1d, Uqcrc2, Atp5mc3, BC035044, Cenpi, Ankrd27, Napsa,
Rapgef4, Cmtr2, Gnai3, Prodh, Mgme1, Azin1, Dffb, Myd88, Cdk4, Zfp874a, Cln5, Armc10, Glrx3, Bbln, Mid1ip1, Cks2, Selenof, Mis18a, Kit, Gyg1, Tfb2m, Tmem14c, Rdx, Eif2b4, Fancb,
Icam2, Mtmr2, Mpo, Mtfp1, Tubgcp3, Usp46, Ttc29, Dcun1d1, Sgpl1, Rpp14, Zfp672, Ocel1, Zfp35, Sec22a, Ccr1, Comtd1, Rangrf, Ppt1, Atg5, Gm18905, Xpc, Plpbp, Siral2, Med17, Coa3,
Gmppb, Cuedc2, Casd1, Pebp1, Pole3, Kifap3, Alg6, Gm14410, Gm4847, Akr1c12, Cebpzos, Psmd14, Dkc1, Pus7, Ndufs8, Cox6b1, Dcaf10, Slc39a6, Mrpl41, Decr1, Hacd2, BC049715, Flvcr1, Pycard, Cox7c

Study: GSE93622
